# MCF7 AZD1480 10NM 24H

Organism: Homo sapiens
Source: Enrichr library Sciplex Drug Perturbation Signatures 2025
Set type: genes differentially expressed after treatment with a drug or compound
Resource: https://jaspar.elixir.no/

Up-regulated or higher (499):
SPOP, DAPK3, GPRC5A, QKI, TRA2A, VPS45, KATNIP, CCDC125, DUSP16, EXOC4, GTF2I, RUFY1, SYTL2, SPAG7, ETFA, GXYLT1, UGDH, BCAS2, UBE2N, TSC22D2, LITAF, SKIL, PRUNE1, AEBP2, CALCR,
STARD13, TTBK2, TPT1, EVL, PARD6B, FZR1, APBB2, DCAF4, EMSY, AGR2, RERE, ZNF217, FXYD3, GRN, RDX, SREBF1, MED13L, ASXL1, ERRFI1, SLC26A2, OPHN1, TRIP4, TIMP3, SEZ6L2, FNBP1,
USP32, THBS1, RALGPS1, NRCAM, SLC12A9, CLIP1, RBM26, LMBR1, NCOR2, PPP2R5E, TUFT1, MAP3K2, SLC9A1, MIB1, CRYBG1, COBLL1, SPIRE1, CDH18, TANK, SCARB1, RMND1, MAN1B1, STC2, FARP2, CHST15,
XYLT2, EEIG1, IRS2, SCAF4, PLXNA4, BCAR1, STK38L, PPL, RANBP10, NUBPL, MARVELD2, SPAST, IRS1, DSPP, SLC19A2, EZR, ZCCHC10, PHLDA3, BCAS3, MCM9, PDZRN3, GPR137C, LRP1B, STOM, EMC3,
CDPF1, PKN2, NRIP1, RSRP1, ECE1, FOXK2, HRNR, ADAMTS19, SFTPA2, SMIM14, ASTN2, MSI2, HHAT, FAM234B, ZNF654, S100A13, FRS2, MAPK1IP1L, PPM1L, CLU, STX5, MANBA, TRERF1, TNRC6B, CSRP1,
BOD1L1, DNAJC3, SLC38A1, DYNC2I1, NELFA, ZNF24, FOXO3, IP6K2, ITPKC, COX6A1, ITM2B, RBM14-RBM4, LURAP1L, SRPK2, TMTC3, DCTN1, RSBN1, MIDEAS, PLCB1, WDR26, TMEM150C, BAZ2B, NCOA3, TEAD3, DCDC2,
DLG1, TIGAR, VTI1A, ARSD, TPM4, NHSL1, ARID4A, PHACTR2, PTPN12, CMYA5, LYPLA1, TRAM2, ABI1, ULK1, DSCAM, CRIM1, RCC2, AFAP1, SLC25A29, HIF1A, PPP4R2, NEDD4, TAPBP, FTH1, FYCO1,
H2AC6, MYO1D, LYPD6B, FREM2, PPP2R2A, SLC35D2, SLC38A2, GIPC1, NRDE2, CHORDC1, HS6ST1, BAG3, BCL2L1, EYA3, MMAB, RSL24D1, TNKS2, MICU1, GAA, PAWR, PRAG1, GREB1, KMT2E, DLC1, AGPAT3,
LMNA, APPBP2, STK39, SLC13A3, KDM4C, OCLN, UVRAG, KIAA0513, FAM91A1, CLEC16A, RPRD2, EML5, RBL2, LMCD1, KLF7, CCDC170, WIPF1, VCP, MXD4, ANK3, POM121, VEPH1, GATA3, PHF21A, PARD3B,
GOLPH3, H2BC5, FGD4, AGFG1, HERC4, SNX29, PHIP, EPC2, KSR2, TOB1, UST, WWP1, ZFP36L2, WDR33, KDM7A, IDH2, PSMG2, SCYL2, UBR2, ITGAV, CPE, FOSL2, RGS6, MTSS1, DOCK7,
RPS4X, PCED1B, CTCF, YWHAZ, ATOSA, MACO1, CAMKMT, ABHD11, SACK1B, SLC6A14, YIPF4, NCKAP5, UACA, MB21D2, MYO1E, SRGAP1, PLD3, KDM5B, SMC6, ATP5MF, CATSPERG, ARL15, MAP2K1, BASP1, SGMS1,
AFF4, PLXDC2, MALRD1, HNRNPF, BCAS1, DNAJB6, ATXN1, AXIN1, VMP1, FUT8, NR4A1, CREB1, BABAM2, PRKAR2A, ABCA5, ATF7IP2, MYOF, GAN, NIPAL3, TNRC18, KLHL23, RPL37A, NCAM2, ADGRG6, PUM2,
NEDD9, KLHL24, CELF1, NRG3, CTNNA3, CELSR2, RHPN2, SH3BP5, COL12A1, TMEM87A, PACS1, SGCG, CLIC4, SLC25A25, NMD3, CDSN, TXNDC16, ALCAM, EIF2AK3, ROBO1, PREX1, PERP, EXOC6, TFF3, STX12,
SLC2A1, ATP13A1, PSD3, SPPL3, EMP2, TGOLN2, ARMC9, KDM2A, ARSG, MLPH, PDE7A, ELAPOR1, LYPD6, SULT2B1, RPL19, ARRDC1, MYO16, ATN1, SCUBE2, ANKRD13A, UBE2H, FBXW11, CD55, PDCD4, CTNND2,
ZHX2, CD9, UBE2B, GRAMD1A, CAMKK2, B4GALT1, TSLIG1, RNASE1, MYB, AFDN, UBR5, SESN2, DCBLD2, CHD1L, METRN, ESYT2, RASSF8, RPLP0, AP2B1, LAMP1, GATAD2B, MIA3, LRBA, ARFGEF2, IFT122,
FLNB, WAC, CD151, BRD2, GSN, VCL, ARHGAP5, PLEC, GPC6, PPP2R3A, CADM1, AKAP9, PIP5K1A, RALGAPA1, PTPRG, LYPLAL1, BICD1, TSPAN15, SUPT6H, RNF24, ZNF398, STAU2, LTBP1, BAG1, USP33,
EZH1, AOPEP, YBX3, GCC2, NUFIP2, RNFT1, MYL12B, SLC39A1, PRDX1, MYH9, LNX2, PKIB, POLG2, RAB31, MDM2, ARHGAP24, YTHDF1, LDHD, MAPKAPK2, LARGE1, R3HDM1, RBM6, THSD4, RAD23B, RIN2,
SUFU, HOMER1, ELOF1, DNAH14, CERS6, ZMAT3, PI4KB, TPD52L1, TYW1B, PLOD2, DENND5B, GARRE1, PGCKA1, SLC12A2, DSTN, SPTSSB, MAP4, TMCC1, CTSD, NCOA7, OSBPL1A, KIF13A, REPS2, GDNF, TBC1D12,
PLXNB2, ARID5B, KLHDC10, WASF2, CNKSR3, FAM13B, NOS1AP, PLEKHA6, COX6C, AHNAK, SCAF8, RPLP1, DOCK6, MYO6, PHPT1, FBP1, WIPI1, ERBB4, TNFRSF11B, WWTR1, JAK2, PPM1D, SERINC5, CPA6, TMSB10,
LOC102724023, ESR1, LMX1B, NXNL2, LDLR, CDK19, MKRN1, CEMIP2, HERC1, CUX1, PICALM, COG4, METTL15, MAN1A2, PSEN1, PLS1, STAU1, LRCH1, BPTF, VAV3, UGCG, ELP2, SIAH2, SEC24A

Down-regulated or lower (500):
VPS51 ZNF652 TMEM181 TUBB4B SLC52A2 NF1 COX4I1 YWHAB AREG MED13 RPS24 ILF3 RPL8 RSL1D1 CHCHD3 ATP11C SHANK2 MARCHF6 DEPDC1B XYLT1 MMS22L ITGB5 GSPT1 IBTK TNPO1
BMP7 MZT2B SCAPER TUBB OCIAD1 USO1 TANC2 CNOT6 STAT1 CDC27 NT5C2 TUBD1 HNRNPK EPHA7 KPNB1 CCND1 ARTN SUPT16H LRIF1 MIS18BP1 MACROD1 RPS20 FANCA TRIP11 PPP1R21
RPS14 LNPEP DNAJC2 LRP8 CALU HSPD1 DIAPH3 RNGTT BCLAF1 ASXL2 ADAR GGA2 NOP56 EIF3E LRRFIP1 PRR11 DHDDS NFE2L1 EIF3I ANKS1A INO80 SFPQ NT5C3A CARMIL1 MED12L
PRC1 LOC112694756 MAU2 CCDC137 ZNF592 NCAPG2 FANCI FOXRED2 NUCKS1 PEX14 MTCL2 SPATS2 MBTD1 GPATCH8 HELZ2 RPL34 ARIH1 VKORC1L1 TPM3 ATP5F1B SPIDR HUWE1 TET3 ATIC DHX15
HP1BP3 CLASP1 NUP107 RPL7 R3HDM2 SCARB2 KCMF1 BRD4 DDX27 DDX6 GFRA1 MKI67 SETD3 SUCLG2 EIF5B ATXN7L3B WWOX ARHGDIA UBC PTDSS1 DEPTOR AFG2A TAF3 KIF11 EIF5AL1
MAST2 CCT3 CUEDC1 SEMA3C SLC39A6 HNRNPUL1 EIF2AK2 MAP3K5 RPS8 ASAP1 RPL37 RFC3 XIAP BLTP2 CENPF ATP2B1 FKBP3 MLEC BRK1 POLR1A USP6NL DDX5 SERPINA3 USP34 CCT4
ANKIB1 SCD ORC5 CSPP1 RXRA SMARCA4 RSF1 DENR TNPO2 LGALS3BP ENAH ISG15 PDIA3 H4C3 SSR2 EEA1 RAPGEF1 CKAP5 DCAF7 TMOD3 TMEM87B POTEF PRPF6 NME1 TRIM33
TMEM260 PATJ CSNK2A2 TOP2A ANKRD28 IFITM3 NALF1 SLTM NPNT RBM10 PPM1E ATXN7L1 ENO1 RTF1 SMC1A SCAMP3 SBNO1 ZNF638 MEA1 KPNA3 MTDH HSP90AA1 SET SLC29A2 ANKRD11
DNAJB1 RPS6 CORO1B HCFC1 SRPK1 SAPCD2 PSMA7 RGS12 TMEM192 MYO1B UBR4 NCOR1 ATXN7 ADAM15 CSDE1 PPP4R1 PRKDC NPRL3 RABGAP1 SLC1A5 SETD5 CYRIB PTBP3 MTR FANCC
RPL39 KIF4A XRCC6 PMEPA1 PSMD8 GSE1 RAB3GAP1 AK1 RPS3 LY6E MRPS27 TRIM28 GYS1 REEP3 CBR4 AGO2 PPM1G CCAR1 KAT6A KLHL20 OAS3 IMMP2L GOLGA4 RAN PFN1
NFIB SIN3A THOC1 ADCY1 EIF3B UBE2Z APRT MTHFD1 CWF19L1 SRRM2 GART ZFAND3 CAPZB PHF14 ASH1L HECTD4 JMJD1C POU2F1 NR2C2 LRPPRC PBX3 MCM4 NHS DHX9 SUCO
MAP3K20 CALM1 CYP20A1 PITPNC1 TMPRSS4 TAF4 VEZF1 TTC27 RPTOR SPRED2 LLGL2 HNRNPU GDI2 CYB561 NOLC1 SMC4 HACD3 FLNA ZNRF3 ASPM ANP32B WAPL EIF4G2 PRPF40A SIPA1L3
EXT1 FAM168A SLX4IP MED29 IFI27 PTK2 ATG7 PRRC2B WDPCP INPP4B ERC1 RTN4 ARHGAP11B RAB22A ATAD2 CENPK GNPDA1 GINS2 PRIM2 POM121C ATXN2 STK24 TNK2 DIDO1 DRAP1
KDELR2 RPS10 NUP205 KAT6B RBM15 SRBD1 PPP6C CDKAL1 PMP22 UBTF RPS2 CBX5 HLCS RPL6 RALY RERG RPS5 SMARCC2 CANX NSMCE2 DOP1B HNRNPC PPDPF CAPZA1 FAM193B
TRPM7 RBBP6 KIF14 CSNK1G1 RPL36 APOOL ZFR IFI6 TOMM20 RRP1B BRIP1 ARFGEF3 GLE1 CA12 GTF3C4 NRP1 CASP8AP2 MFSD12 EXOC6B SON CHD9 RPL4 SLC7A2 BCL9L PTRH2
RPL13A P4HB JARID2 SQLE RAB2A ARHGAP35 PTPRA GAPDH ITPRID2 DICER1 RBM47 NR2F2 CENPE INTS2 ACTR2 SYNE2 CHD4 SLF2 CSE1L CENPB DEK CALR DHTKD1 ERCC6L2 TIMELESS
TRAPPC9 ANP32E GPHN PROC UBE2D3 TIAM1 KDM3B PPP6R3 TBL1XR1 XRCC5 VAPB RAD51B SULF2 TUBA1C RAD21 TRIM56 ACTG1 H3-3B SF3B3 KYNU SPATA17 SND1 EIF3H PARP14 PA2G4
UBXN4 PPP1R12A PRELID1 PRKCE TLK2 CKAP2 EIF4B MAGT1 E2F3 RCOR1 XPO1 BRWD1 FAM217B DDX56 AGAP1 PRLR NPLOC4 NBAS MASTL SF3B2 DGKH JUP MYO10 PSMF1 UBE4A
PPP4R3A BRCA1 CTTN USF3 TUBA1B AP2S1 RPL10A DTNB CYBA CBX3 DYNC1H1 THRB PKM CDT1 PIP4K2A EPHA4 SLC9A8 THOC7 UBAP2 MACF1 ELOVL6 PUS7 EIF4G1 HADHA MAN1A1
SNRPD2 SHTN1 BRI3BP ZNF124 EPS15L1 CEP350 ROCK2 ZNF512B CA8 CRK PPIB SPPL2A RPS6KB1 DNAJA1 NUP155 NEBL CENPP BAZ1A KPNA2 PSMA4 CMSS1 ZNF236 CRABP2 KIF1B RPL32
